LJP006 HME1 3H-THZ-2-98-01-10
Homo sapiens, Enrichr library LINCS L1000 Chem Pert

Set type: genes differentially expressed after treatment with a drug or compound
Resource: https://clue.io/

Up-regulated or higher (40):
FGFR3, EREG, NFKBIA, FGFR4, TNFAIP3, QPRT, MRPS16, ENPP2, BHLHE40, BEX1, SNAP25, SYT1, TFPI2, MAOB, DCLK1, CD44, CEP70, CXCL2, CETN3, EGR1, ZNF83, CD69, VTCN1, ATF3, CRABP2,
ADD3, TSC22D3, MAP3K4, TFAP2B, IL1B, WSB1, SCG2, ASRGL1, ST6GALNAC5, RAC2, MYOF, BCAT1, CXCL8, C3, ADH1B

Down-regulated or lower (69):
CDCA4, IL7R, DDX3Y, EMP3, DUSP6, HMGA2, POLR1C, ITGA6, VNN1, KYNU, RELB, ETV5, CCNB1, TRIB1, FUT4, FASTKD5, ACP3, IGHD, SMAD3, NDRG1, ENAH, SPINK1, AKR1C2, PSMD12, MBNL2,
SGK1, MAT2A, HMOX1, PDGFA, IRS2, TACSTD2, UGDH, SOX4, SLC30A1, AKR1C1, ATP2B1, FGG, GADD45B, KRT5, CCND1, TCN1, TLR4, MAF, AKR1B10, CSGALNACT1, HOXA5, TGFBI, MARCKS, JUN, FGB,
MYC, ETS2, CLP1, IGKV4-1, ACSL1, ADRB2, CDC25A, FOXO1, HP, S100A10, FZD7, PDZK1IP1, EIF1AY, DNAJC12, SERPINB3, SERPINA1, IGHM, EPHA3, SLC38A1
